Organism: Homo sapiens
Source: Harmonizome dataset Tahoe Therapeutics Tahoe 100M Perturbation Atlas
Set type: drug perturbation
Association: gene-drug perturbation associations by differential expression of gene following drug perturbation
Measurement: gene expression by RNA-seq

Increased expression (100):
- EFNA5 (ephrin A5)
- CP (ceruloplasmin)
- FNDC3B (fibronectin type III domain containing 3B)
- MMP7 (matrix metallopeptidase 7)
- AHNAK (AHNAK nucleoprotein)
- PARD3 (par-3 family cell polarity regulator)
- RNF213 (ring finger protein 213)
- H1-0 (H1.0 linker histone)
- NPEPPS (aminopeptidase puromycin sensitive)
- PITPNC1 (phosphatidylinositol transfer protein cytoplasmic 1)
- SYNE2 (spectrin repeat containing nuclear envelope protein 2)
- NPAS2 (neuronal PAS domain protein 2)
- WSB1 (WD repeat and SOCS box containing 1)
- HSPA5 (heat shock protein family A (Hsp70) member 5)
- MAML2 (mastermind like transcriptional coactivator 2)
- ADAM28 (ADAM metallopeptidase domain 28)
- RAD51B (RAD51 paralog B)
- CCNY (cyclin Y)
- LMO7 (LIM domain 7)
- NHS (NHS actin remodeling regulator)
- PDE4D (phosphodiesterase 4D)
- CEMIP (cell migration inducing hyaluronidase 1)
- PTPN12 (protein tyrosine phosphatase non-receptor type 12)
- PARP14 (poly(ADP-ribose) polymerase family member 14)
- IFI16 (interferon gamma inducible protein 16)
- OGA (O-GlcNAcase)
- ITGA6 (integrin subunit alpha 6)
- FUT8 (fucosyltransferase 8)
- HIF1A (hypoxia inducible factor 1 subunit alpha)
- EHBP1 (EH domain binding protein 1)
- BZW1 (basic leucine zipper and W2 domains 1)
- CAMK1D (calcium/calmodulin dependent protein kinase ID)
- SLC4A4 (solute carrier family 4 member 4)
- LPP (LIM domain containing preferred translocation partner in lipoma)
- NT5C2 (5'-nucleotidase, cytosolic II)
- NRG3 (neuregulin 3)
- MX2 (MX dynamin like GTPase 2)
- SH3KBP1 (SH3 domain containing kinase binding protein 1)
- CD55 (CD55 molecule (Cromer blood group))
- LIMCH1 (LIM and calponin homology domains 1)
- INPP4B (inositol polyphosphate-4-phosphatase type II B)
- TANC2 (tetratricopeptide repeat, ankyrin repeat and coiled-coil containing 2)
- TM4SF1 (transmembrane 4 L six family member 1)
- MARCHF6 (membrane associated ring-CH-type finger 6)
- IMMP2L (inner mitochondrial membrane peptidase subunit 2)
- NFAT5 (nuclear factor of activated T cells 5)
- AGAP1 (ArfGAP with GTPase domain, ankyrin repeat and PH domain 1)
- TMEM123 (transmembrane protein 123)
- ARHGAP32 (Rho GTPase activating protein 32)
- IRAK3 (interleukin 1 receptor associated kinase 3)
- MAML3 (mastermind like transcriptional coactivator 3)
- VCAN (versican)
- ARHGAP12 (Rho GTPase activating protein 12)
- GALNT2 (polypeptide N-acetylgalactosaminyltransferase 2)
- STAT1 (signal transducer and activator of transcription 1)
- TBL1XR1 (TBL1X/Y related 1)
- CD47 (CD47 molecule)
- DIP2C (DIP2 acetate--CoA ligase C (putative))
- CNOT2 (CCR4-NOT transcription complex subunit 2)
- BAIAP2L1 (BAR/IMD domain containing adaptor protein 2 like 1)
- KYNU (kynureninase)
- ARHGAP26 (Rho GTPase activating protein 26)
- SLC6A14 (solute carrier family 6 member 14)
- NCKAP5 (NCK associated protein 5)
- DDX60 (DExD/H-box helicase 60)
- SERPINA1 (serpin family A member 1)
- TMEM163 (transmembrane protein 163)
- ANXA4 (annexin A4)
- ANKRD11 (ankyrin repeat domain 11)
- TGM2 (transglutaminase 2)
- STRN3 (striatin 3)
- DDX60L (DExD/H-box 60 like)
- ATG7 (autophagy related 7)
- BCAS3 (BCAS3 microtubule associated cell migration factor)
- ASAP2 (ArfGAP with SH3 domain, ankyrin repeat and PH domain 2)
- ANTXR2 (ANTXR cell adhesion molecule 2)
- MAP4K4 (mitogen-activated protein kinase kinase kinase kinase 4)
- DAPK1 (death associated protein kinase 1)
- EXOC4 (exocyst complex component 4)
- ITGA1 (integrin subunit alpha 1)
- HDAC4 (histone deacetylase 4)
- PJA2 (praja ring finger ubiquitin ligase 2)
- BICC1 (BicC family RNA binding protein 1)
- HIVEP3 (HIVEP zinc finger 3)
- CHST15 (carbohydrate sulfotransferase 15)
- SEMA4B (semaphorin 4B)
- IFI44L (interferon induced protein 44 like)
- GNAI3 (G protein subunit alpha i3)
- ABCA1 (ATP binding cassette subfamily A member 1)
- GPCPD1 (glycerophosphocholine phosphodiesterase 1)
- USP3 (ubiquitin specific peptidase 3)
- NRP1 (neuropilin 1)
- FOXP1 (forkhead box P1)
- OAS3 (2'-5'-oligoadenylate synthetase 3)
- NRG1 (neuregulin 1)
- TNFAIP2 (TNF alpha induced protein 2)
- SLC2A13 (solute carrier family 2 member 13)
- ADGRG6 (adhesion G protein-coupled receptor G6)
- PRELID2 (PRELI domain containing 2)
- STAU1 (staufen double-stranded RNA binding protein 1)

Decreased expression (100):
GAPDH, EIF1, MT2A, ACTG1, NDRG1, TMSB10, POTEF, TMSB4X, PTMA, B2M, LOC112694756, HSP90AB1, RPS2, HSP90B1, ASPH, PKM, ERRFI1, P4HA1, HMGA1, RPL19, UBC, HLA-B, RPS8, PLAU, HSP90AA1,
PABPC1, NPM1, RPL23, BRD2, CDCP1, RPS3, HLA-A, RPL11, KLF6, RPL37A, RACK1, LAMC2, PPARD, VIM, MCTP1, S100A10, RPS29, ABL2, CALM2, AKAP12, VEGFA, JMJD1C, RPL5, FTL, SPAG9,
RPS12, S100A6, RPS19, DDIT4, TNIP1, MYO1E, MYH9, CXCL8, RPS17, LAMB3, KTN1, RPLP1, PFKFB3, F3, LMNA, GLS2, KMT2E, DSCAM, ISG15, LDHA, CCNL1, LUC7L3, DENND4A, EZR, RPS27A,
RPL9, P4HB, RPS23, BNIP3, YBX1, RPL31, CLTC, BTAF1, SYNRG, RAB7A, ITGA2, RAPGEF2, ZFP36L1, RPS6, APLP2, HNRNPDL, RBPJ, MACC1, EPB41L2, CALM1, DSTN, HNRNPA1, TPM3, ARL6IP1, RPS21

Gene list: Palmatine (chloride)_CFPAC-1
Palmatine (chloride) perturbation in CFPAC-1 cell line (Tahoe Therapeutics)
